Gene list: Bestatin (hydrochloride)_A498
Species: Homo sapiens
Database: Harmonizome dataset Tahoe Therapeutics Tahoe 100M Perturbation Atlas
Description: Bestatin (hydrochloride) perturbation in A498 cell line (Tahoe Therapeutics)
Set type: drug perturbation
Association: gene-drug perturbation associations by differential expression of gene following drug perturbation
Measurement: gene expression by RNA-seq

Increased expression (100):
- ASPH (aspartate beta-hydroxylase)
- FRMD4A (FERM domain containing 4A)
- NAMPT (nicotinamide phosphoribosyltransferase)
- TXNRD1 (thioredoxin reductase 1)
- MYH9 (myosin heavy chain 9)
- APP (amyloid beta precursor protein)
- SOD2 (superoxide dismutase 2)
- PLOD2 (procollagen-lysine,2-oxoglutarate 5-dioxygenase 2)
- PPP1R15A (protein phosphatase 1 regulatory subunit 15A)
- HSP90AB1 (heat shock protein 90 alpha family class B member 1)
- G0S2 (G0/G1 switch 2)
- FAT1 (FAT atypical cadherin 1)
- CANX (calnexin)
- LDHA (lactate dehydrogenase A)
- MDM2 (MDM2 proto-oncogene)
- IGFN1 (immunoglobulin like and fibronectin type III domain containing 1)
- HNRNPA2B1 (heterogeneous nuclear ribonucleoprotein A2/B1)
- PDE4D (phosphodiesterase 4D)
- EXT1 (exostosin glycosyltransferase 1)
- SPTBN1 (spectrin beta, non-erythrocytic 1)
- KYNU (kynureninase)
- SLC5A3 (solute carrier family 5 member 3)
- NPM1 (nucleophosmin 1)
- SLC7A11 (solute carrier family 7 member 11)
- RNF213 (ring finger protein 213)
- TSHZ2 (teashirt zinc finger homeobox 2)
- PBX1 (PBX homeobox 1)
- PLEC (plectin)
- GPC6 (glypican 6)
- PALM2AKAP2 (PALM2 and AKAP2 fusion)
- GLIS3 (GLIS family zinc finger 3)
- YWHAG (tyrosine 3-monooxygenase/tryptophan 5-monooxygenase activation protein gamma)
- HSPA5 (heat shock protein family A (Hsp70) member 5)
- FAM20C (FAM20C golgi associated secretory pathway kinase)
- INTS6 (integrator complex subunit 6)
- NFE2L1 (NFE2 like bZIP transcription factor 1)
- ABTB2 (ankyrin repeat and BTB domain containing 2)
- ARRDC3 (arrestin domain containing 3)
- SLC39A14 (solute carrier family 39 member 14)
- FNDC3B (fibronectin type III domain containing 3B)
- ERRFI1 (ERBB receptor feedback inhibitor 1)
- KCNMA1 (potassium calcium-activated channel subfamily M alpha 1)
- SMAD3 (SMAD family member 3)
- VCAM1 (vascular cell adhesion molecule 1)
- FN1 (fibronectin 1)
- HIVEP2 (HIVEP zinc finger 2)
- PTPRJ (protein tyrosine phosphatase receptor type J)
- MKLN1 (muskelin 1)
- AHNAK (AHNAK nucleoprotein)
- DSCAM (DS cell adhesion molecule)
- COG5 (component of oligomeric golgi complex 5)
- TNFRSF10B (TNF receptor superfamily member 10b)
- HNRNPU (heterogeneous nuclear ribonucleoprotein U)
- SERPINE1 (serpin family E member 1)
- MCL1 (MCL1 apoptosis regulator, BCL2 family member)
- PDLIM5 (PDZ and LIM domain 5)
- TBL1XR1 (TBL1X/Y related 1)
- PPP1R15B (protein phosphatase 1 regulatory subunit 15B)
- TGM2 (transglutaminase 2)
- COL5A1 (collagen type V alpha 1 chain)
- CXCL8 (C-X-C motif chemokine ligand 8)
- EPAS1 (endothelial PAS domain protein 1)
- SDC4 (syndecan 4)
- RCN1 (reticulocalbin 1)
- SETX (senataxin)
- EEF2 (eukaryotic translation elongation factor 2)
- HIPK2 (homeodomain interacting protein kinase 2)
- KDM4C (lysine demethylase 4C)
- RIGI (RNA sensor RIG-I)
- GBE1 (1,4-alpha-glucan branching enzyme 1)
- HAPSTR1 (HUWE1 associated protein modifying stress responses)
- NFKBIA (NFKB inhibitor alpha)
- ITGB1 (integrin subunit beta 1)
- TNFAIP2 (TNF alpha induced protein 2)
- DST (dystonin)
- KANK1 (KN motif and ankyrin repeat domains 1)
- PABPC1 (poly(A) binding protein cytoplasmic 1)
- FLNA (filamin A)
- GPRC5A (G protein-coupled receptor class C group 5 member A)
- CXCL2 (C-X-C motif chemokine ligand 2)
- SEPTIN9 (septin 9)
- GPC5 (glypican 5)
- TNS1 (tensin 1)
- TRIP12 (thyroid hormone receptor interactor 12)
- PTPRD (protein tyrosine phosphatase receptor type D)
- ZBTB41 (zinc finger and BTB domain containing 41)
- UBAP2L (ubiquitin associated protein 2 like)
- PALLD (palladin, cytoskeletal associated protein)
- DDIT4 (DNA damage inducible transcript 4)
- GDA (guanine deaminase)
- FBXL17 (F-box and leucine rich repeat protein 17)
- ASH1L (ASH1 like histone lysine methyltransferase)
- PTGR1 (prostaglandin reductase 1)
- IMMP2L (inner mitochondrial membrane peptidase subunit 2)
- EXOC4 (exocyst complex component 4)
- DNAJC5 (DnaJ heat shock protein family (Hsp40) member C5)
- ETV6 (ETS variant transcription factor 6)
- LPP (LIM domain containing preferred translocation partner in lipoma)
- SAMD9 (sterile alpha motif domain containing 9)
- HNRNPA3 (heterogeneous nuclear ribonucleoprotein A3)

Decreased expression (100):
TMSB10 VIM FTL B2M GAPDH RPS6 SPARC ZFP36L1 MT2A HLA-B TPT1 NUCKS1 HSPB1 PFN1 RPL34 RPS8 RPL35A CENPF RPL12 S100A6 RPLP2 CCL2 RRBP1 RPL28 AKR1B1
RPL23 RPS21 RPS24 TOP2A RPL19 RPL37A GOLGA4 RTN4 UGCG GNAS PTMA CTSD S100A10 CHCHD2 EIF1 IFITM3 UBC RPS19 ARL4C RPS13 RPL9 MAP1B CKAP4 HM13 HMGB1
CBX3 PRRC2C HSP90AA1 RPL38 RPS5 CD44 RPL35 TUBA1B RPL8 SERF2 S100A11 ADM LITAF DIAPH3 RPL26 RPS2 TFPI2 RPL30 MGST1 LY6E RPS14 P4HB RPL11 SRSF11 RPLP1
RAB2A FRMD5 IFI27 UBA6 TPR CYBA UACA CSF1 RPL27A HLA-C IFI6 RPS15 RPL37 CALU PLIN2 SPATS2L ATP5F1B RAB1A EIF5B PPIG SETD5 HLA-A HSP90B1 CA12 RBM25
